# enzalutamide homo sapiens gpl570 gse44905 chdir

Organism: Homo sapiens
Source: Enrichr library Drug Perturbations from GEO 2014
Set type: genes differentially expressed after treatment with a drug or compound
Resource: http://www.ncbi.nlm.nih.gov/geo/

Up-regulated or higher (452):
ACAP1 ABCC9 RAB8B PPEF2 ST3GAL6 OR8G2P MPL CLEC4C APOC2 DAB2 RBMS3 MBP SCARF2 CALN1 MED28 ARHGAP22-IT1 GLI4 PDZRN3 LOC100652999 LOC100132874 MEI1 CDH12 LOC100130429 CLN8 LMO4
PDCL2 PTCRA CLTC POLE4 NIN CARHSP1 LOC282980 HTR1A TEX13B SNRPN EPYC DGCR5 UNC80 LOC100506377 SCTR PIK3R4 LOC100505716 CHST6 SLC39A9 KANSL1L ZNF440 LOC440330 IGLV1-40 LOC100294020 CTU2
LOC284379 COL12A1 SERPINB6 FUT7 OLFM2 MTMR7 ADGRF1 RTKN2 FANCB LOC400768 SPINK7 LOC201651 LOC100144602 FOXD2-AS1 CLK4 TBX18 SIM1 RIMOC1 DTHD1 SLC9A2 ABCA13 CCDC169 PRO2949 GAS2L3 NPR1
C14ORF184 SLC6A19 TLR4 NPAS1 LOC100505805 APOL3 PCCA POU1F1 HOXA3 KIAA1652 TTTY14 LOC100131551 LOC100652954 PPP1R1C CYAT1 KCNK1 LOC284260 TGFB1 ABHD1 OTOF HSPD1 VWCE C2orf15 KRTAP9-9 IQSEC3
IFI44L FHAD1 GBP6 COL27A1 SLC17A8 PEAR1 TTC29 ALOX15B CWH43 FRZB AGAP2 CPNE8 IGFBP5 INIP NECTIN1 CSRNP3 UBE3C PAK4 CHMP1A DCAF6 TRHDE SOX6 KLHL4 GPC5 ZNF831
CEP15 RHPN1 HNRNPD GLS2 RAB9BP1 SYNM C8orf58 LINC01122 PHKA1-AS1 ZNF826P LRRN2 TLCD5 RALGAPA1 TSHZ1 RGS1 PTOV1 FLJ42627 CDH4 KRT19P2 MIR9-2HG KLF14 ADGRL3 LOC100506238 ATF5 FBLN1
RUNX1T1 BMPR1B NPSA ZNF551 ZFTA FGF17 PREX2 CLCA2 NTM NTN3 EPHA1-AS1 CORO1A KIFC1 MSR1 KEL ZNF655 RGS13 LATS1 BICC1 JCHAIN SFRP1 FLI1 ARID1B ZIC1 RACGAP1P1
BCL2L14 TYRO3 FDCSP SIAH3 LOC100133920 SERP2 FCRL5 MRC2 SMG1 CFAP70 ARHGAP30 AADACL2 SKIDA1 DNAH11 MPPED1 PIEZO2 FAM227B TRAFD1 GIMAP6 CNGB3 FAM53B FST OCR1 DNM1L RAPGEF3
TRERF1 LAMB3 FSD2 RFTN1 LRP1 IL1RN PDE4A LINC00606 ANKRD42 ST6GALNAC3 CMKLR2 SSTR4 CMAHP TCF24 NR0B2 CCL14 ADGRL2 MRPL41 FRAS1 CD36 EBF1 RELA HOXD3 CIMAP1D CHST9
CNN3 PRR32 SLC26A3 CALML4 FAM241A VSIG4 YBX1 TEAD2 FUT2 SMARCA4 ARMC8 LOC100506655 LOC100506195 DGKZ LINC00488 KIN WNT1 XPO1 TOB2 C9 PMCHL1 ABCA8 CDKL1 MOXD1 SH2D1A
EDDM3A ST18 TPD52L3 RRP12 SFXN4 LOC541471 GPRIN3 SNX29 OR1J4 RRBP1 LOC150185 OTX2-AS1 CXCR5 SUN5 DDX3Y FOXD4L1 LINC00690 LOC100287407 ABHD16B CST2 EGR1 KLHL11 LETM1 GH1 BTLA
OR7A10 MYO3A TNFSF11 LOC286154 PDS5B PLCXD3 KLHL3 MAST2 LINC00559 RMI2 NPFFR1 LOC284801 ZNF414 H4C1 DLG2 KRT74 LOC339298 LINC00458 PCDHAC1 LINGO1 BPI KSR1 HS3ST3A1 KBTBD8 ABCB11
TRAP1 EMSY PHLDB3 PHLDB2 ZNF518A SPAG8 SYT12 RNASE2 TGFB2 TFB2M LY6K WNT16 DYNLT2 CEACAM21 RTP1 CLDN5 EPS8L1 PDLIM7 DTYMK INF2 C1ORF20 HSPB8 RGMA TEDDM1 SERTAD4-AS1
SLC6A6 TMC7 INSC LINC00561 KCNV1 FABP2 OSR1 OR3A3 CACNG8 XG LOC731852 CHRFAM7A AKAIN1 LOC149684 BMP5 LINC00566 ZNF138 LOC283070 KCNT1 NCS1 LINC02249 ZSCAN30 S100A1 IRAK3 LOC646168
LILRB1 BCAN LOC100132686 HLA-DPB1 ATP5F1A VENTX FAM3B ST14 CEBPZ LOC339807 PDXDC2P FAS-AS1 CLEC7A SLCO4C1 SNX32 RERG OSM FCN2 LARP4B PLPPR5 KCNJ5 MTHFSD TMEM67 AMDHD1 ERCC6L2-AS1
NLRC4 NKX2-3 CAVIN4 CYRIB DGLUCY NAALADL2-AS3 PRPF18 CFAP161 MPPED2 RHCG ZNF503-AS1 HTRA4 CENPF NOL4 LYLDT1 FBXW12 SCAMP5 ZDHHC21 NALF1 LOC100996816 LOC100289508 LOC100507054 MGC45800 KCNF1 DIO3
PDE1A SOBP PTEN RFX4 AZU1 EMILIN3 DNAI3 ESX1 CCDC63 LCP2 SFT2D3 DNAJB7 ZG16 PTGER3 ZSCAN4 ATG16L1 ST3GAL2 RNF17 IL4 ACSM5 B3GNT3 MTFR2 HOPX RAB7A DMRT3
TSKS EDDM3B CHRNA10 DAZ4 TBC1D8 LINC02912 ITGBL1 NT5DC2 DOK2 LOC652231 LSM4 IFNA1 DEFB108A FEZF2 ANGPTL3 LOC100288685 CFAP126 PDE4B SLC6A4 PLEKHA6 C11orf87 MED18 NR1I3 GOLGA6L2 TFRC
DENND2A CSPG4

Down-regulated or lower (640):
2010107G12RIK, 4931440F15RIK, ABCF2, ABTB1, ACAP3, ACOX3, ACTL9, ADAMTS8, ADGRB3, ADGRF5, ADGRG1, ADGRL4, ADORA3, AKAP14, AKIRIN2, AKT2, ANGPT2, ANGPTL2, ANKRD29, ANKUB1, ANXA2P3, AP1AR, APBA2, APBA3, APRG1,
ARHGAP26, ARMH3, ATG13, ATG16L2, ATG9B, ATP13A2, ATP5MF, ATXN2L, B4GALNT4, B9D1, BCL2L1, BCL2L11, BCOR, BECN1, BFSP2, BHMT, BMPER, BORCS6, BRINP1, C10orf55, C2CD4A, CA5BP1, CADM2, CADM4, CALCRL,
CAMSAP3, CAPS, CARMIL3, CASK, CASP1, CAVIN1, CAVIN3, CCBE1, CCDC148, CCDC154, CCDC171, CCDC198, CCL11, CCL3, CD59, CD86, CDC42BPG, CDC73, CDH11, CDK10, CDKN1C, CEACAM1, CECR2, CEL, CELA2A,
CELSR1, CEMIP, CENPN, CEP170, CERCAM, CFAP410, CFAP97, CFC1, CHRNE, CHST11, CHST8, CIAO3, CIZ1, CLNK, CMTM6, CNST, COL11A1, COL14A1, COL28A1, COL3A1, COL4A3, COL5A1, COL6A2, COL9A1, CP,
CR2, CRABP1, CRAT, CRHBP, CTLA4, CUL7, CXorf58, CYLD, CYP2E1, CYP3A7, CYP4F11, CYP4Z2P, D930015E06RIK, DACH1, DACT1, DBIL5P2, DCLK1, DCLK2, DDX11, DENND6B, DEUP1, DHX35, DHX38, DHX57, DIRAS1,
DIRAS2, DISP2, DKFZp434L192, DKFZP564C152, DNAH10, DNAH14, DNTT, DOCK6, DOK6, DRAXIN, DRC2, DSE, DUSP19, DVL2, DYNC1LI1, DZIP1, EAF2, EEF2KMT, EFCAB13, EGR2, EHD1, EHD3, EHMT2, EIF4EBP2, ELL2,
ELOVL3, ELP2, ENTHD1, EPHB3, EPN2-IT1, ERBB2, ERBB4, ERVMER61-1, ESRG, ESYT2, EXD1, EXOG, EYA4, FAAP100, FAM181A-AS1, FAM186A, FAM47B, FAM78B, FASTKD4, FBLIM1, FBRS, FBXL20, FBXO36, FGFR3, FGFRL1,
FHL1, FILIP1, FILIP1L, FKBP8, FLCN, FLG2, FLJ21408, FLJ22184, FLJ37035, FMR1NB, FOXRED2, FREM3, FRMD4A, FUBP1, FUT3, GABRA2, GABRR3, GALK1, GAS6, GCAT, GCNT2, GGA2, GGN, GHRHR, GID4,
GIGYF1, GIMAP1, GIMAP5, GIT2, GJB3, GLTPD2, GOLGA2, GOLGA2P3Y, GPC1, GPM6A, GPR137, GPR143, GPR153, GPR155, GPR37, GPR82, GPRC5B, GRIK5, GRK2, GRK5, GRK7, GRM5, GSC2, HAPLN2, HCG11,
HEMK1, HLA-E, HNRNPUL1, HOXA11, HOXA2, HPDL, HS3ST3B1, HS6ST3, HSD17B2, HTATIP2, HTR3C, HYAL1, IBSP, ID4, IDS, IFNA2, IGFBP3, IGFBP7, IGLL1, IKZF1, IKZF2, IL11, INMT, INO80E, IRAK2,
IRF2BP1, IRF5, ITGA2B, ITGA4, ITGB1, ITGBL1, ITIH1, ITIH5, IZUMO2, JUND, KCNH7, KCNJ12, KCNJ15, KCNK2, KCNK7, KCTD12, KCTD4, KCTD7, KDM2A, KDM6B, KDSR, KIAA1659, KIF1A, KIF26A, KLB,
KLF16, KLHL11, KMT2A, KNL1, KRT13, KRT25, KRTAP19-1, KRTAP3-3, KYNU, LAPTM5, LARP4B, LCP2, LGR5, LILRA1, LILRB1, LINC00485, LINC00529, LINC00544, LINC00642, LINC00652, LINC00682, LINC00901, LINC02210, LIPA, LMAN2,
LMLN, LOC100127886, LOC100130741, LOC100130815, LOC100131096, LOC100132741, LOC100132987, LOC100133131, LOC100133445, LOC100133862, LOC100289071, LOC100290036, LOC100505709, LOC100505776, LOC100505928, LOC100506102, LOC100506236, LOC100506368, LOC100507165, LOC100508544, LOC100510224, LOC253573, LOC257358, LOC284600, LOC285147,
LOC286087, LOC339468, LOC339788, LOC346887, LOC375196, LOC389906, LOC400692, LOC441204, LOC645206, LOC645739, LOC692247, LOC728175, LOC91316, LRRC2-AS1, LRRC3, LRRC37A5P, LRRC63, LRRC75B, LST1, LTB4R, LYLDT1, LYPD6, LZTS2, MAP2K5, MAP3K13,
MAP3K2, MAP3K6, MAP4K2, MAP7D3, MAPRE3, MBNL1-AS1, ME3, MEF2D, MEGF9, MGAM, MIR100HG, MLL4, MMP13, MN1, MOGAT3, MORC1, MRE11, MROH1, MSR1, MTHFR, MUC20, MVB12B, MYCBPAP, MYH14, MYH3,
MYLK4, MYO3A, MYO9B, MYOZ2, MYOZ3, MYRFL, N4BP1, NAA16, NAV1, NCF2, NCOR1, NCR2, NDST4, NEGR1, NEK9, NFKBID, NKAIN3, NKAPL, NKTR, NNAT, NOL7, NPC1, NPIPB7, NPR2, NPTXR,
NR2F1, NRGN, NT5E, NUMA1, OAS2, OBSL1, ODF2, ODF2L, OGFR, OGN, OLFM3, OLFML2A, OR2J2, OR2L2, OR8G1, OR9A1P, OTUD5, OTUD7A, P2RY10, PAGR1, PAK5, PANX2, PAPPA2, PAQR9, PARD6G,
PARP10, PARVB, PAX4, PCDH17, PCDHB17P, PCM1, PCNAP3, PCNX3, PDE1A, PDE4DIP, PDYN, PDZRN4, PEX6, PHF1, PI4K2A, PIH2, PIP5K1A, PKIA, PLCXD3, PLEC, PLEKHB1, PLEKHH3, PLPPR1, PNMA2, POF1B,
POLM, POLR1HASP, PPP1R26, PPP1R37, PPP4R1, PRDM2, PRKACG, PRR14, PSMB1, PSMD4, PTK2B, PTPN11, PTPN21, PTPN22, PTPRC, PTPRCAP, PTPRN2, PTPRO, PYCR3, PYGB, PYHIN1, PYY, RAB27B, RAB4B, RABEP2,
RALGAPA2, RALGPS1, RAPGEF1, RASGRP1, RASGRP4, RBM33, RGP1, RGR, RGS11, RGS12, RGS7, RHBDF1, RHD, RHOBTB2, RNF17, RNF212, RNF213, RNF32, ROPN1L, RPPH1, RRBP1, RSPO2, RXFP1, RXRB, SAMD12,
SAMD5, SAMD9, SCARA3, SCARF2, SCG3, SCGB2A1, SCML4, SDR16C6P, SEMA3A, SEPTIN5, SEPTIN8, SEPTIN9, SERPINB3, SERPINC1, SFTA3, SGSH, SHISAL2A, SIRT2, SLC19A1, SLC22A7, SLC26A1, SLC4A2, SLC4A5, SLC66A1, SLC6A1,
SLC7A14, SLC8A1-AS1, SLC9A1, SLC9A9, SMDT1, SNAI3-AS1, SNRNP70, SNRPB2, SNX29P2, SNX5, SORBS2, SORCS3, SORT1, SOX2-OT, SPATA13, SPATA2, SPATC1, SPSB4, SRC, SRCAP, SRD5A1, SSU72, ST18, ST3GAL3, ST6GALNAC1,
ST7-AS2, ST8SIA1, STAR, STK11IP, STOX1, STRC, STUM, SUPT6H, SYCE1, SYNPO2L, SYT14, SZRD1, TAC1, TAOK1, TBC1D13, TBC1D28, TBX1, TBX22, TCAM1P, TCF3, TCF4, TCP11L2, TDH, TEF, TGFBRAP1,
THEMIS, TIGD4, TJP2, TJP3, TLR4, TLR7, TMEM106A, TMEM132B, TMEM229B, TMEM259, TMEM62, TMF1, TMOD2, TMSB4Y, TNFRSF10C, TNFSF8, TNK2, TNKS2, TNPO2, TONSL, TPCN1, TPP2, TRAF3IP3, TRBV7-3, TRIM3,
TRIO, TRMT9B, TRPC1, TRPC6, TRPM1, TSPAN3, TTBK2, TTLL3, UNC119, VNN1, VSX1, VWDE, WDR1, WDR19, WDTC1, WFS1, WHAMMP2, WNT9A, XRCC4, XYLT1, YTHDF1, ZBTB7B, ZC2HC1A, ZEB1, ZER1,
ZFAND5, ZFHX4-AS1, ZFP952, ZIC5, ZKSCAN7, ZMYND11, ZNF295-AS1, ZNF32-AS3, ZNF324, ZNF503-AS2, ZNF688, ZNF80, ZNF836, ZNRF1, ZNRF2P1

Study: GSE44905
